CPC004 VCAP 24H-triclosan-10.0
Homo sapiens, Enrichr library LINCS L1000 Chem Pert

Set type: genes differentially expressed after treatment with a drug or compound
Resource: https://clue.io/

Up-regulated or higher (11):
AKT1, CDKN2D, EHD2, GAR1, LIMK2, NRF1, OR2W1, PLCE1, SASH3, TANK, TCEA2

Down-regulated or lower (19):
- ADCY2 (adenylate cyclase 2)
- AGK (acylglycerol kinase)
- AKTIP (AKT interacting protein)
- APOOL (apolipoprotein O like)
- BIN1 (bridging integrator 1)
- CTRB2 (chymotrypsinogen B2)
- CXCL2 (C-X-C motif chemokine ligand 2)
- DAXX (death domain associated protein)
- DSN1 (DSN1 component of MIS12 kinetochore complex)
- EED (embryonic ectoderm development)
- GABBR1 (gamma-aminobutyric acid type B receptor subunit 1)
- GAPDH (glyceraldehyde-3-phosphate dehydrogenase)
- MAPK9 (mitogen-activated protein kinase 9)
- ME2 (malic enzyme 2)
- ODR4 (odr-4 GPCR localization factor homolog)
- PCLAF (PCNA clamp associated factor)
- PLS1 (plastin 1)
- PRKACA (protein kinase cAMP-activated catalytic subunit alpha)
- PSMB10 (proteasome 20S subunit beta 10)
